Gene list: CRCGN012_HEPG2_24H:E16
Species: Homo sapiens
Database: Harmonizome dataset Carcinogenome Chemical Perturbation Carcinogenicity Signatures
Description: cyclohexanone 5.2 um perturbation at 24 h in HEPG2 (Carcinogenome)
Set type: small molecule perturbation
Association: gene-small molecule perturbation associations by differential expression of gene following small molecule perturbation
Measurement: gene expression by L1000 assay

Increased expression (33):
- MSRA (methionine sulfoxide reductase A)
- INPP4B (inositol polyphosphate-4-phosphatase type II B)
- ABCC5 (ATP binding cassette subfamily C member 5)
- P4HTM (prolyl 4-hydroxylase, transmembrane)
- KCNK1 (potassium two pore domain channel subfamily K member 1)
- NUDT9 (nudix hydrolase 9)
- CBR3 (carbonyl reductase 3)
- UBQLN2 (ubiquilin 2)
- GATA3 (GATA binding protein 3)
- CCL2 (C-C motif chemokine ligand 2)
- GNAI1 (G protein subunit alpha i1)
- ABHD6 (abhydrolase domain containing 6, acylglycerol lipase)
- LOC122526780 (uncharacterized LOC122526780)
- ATP11B (ATPase phospholipid transporting 11B (putative))
- CCNH (cyclin H)
- PLS1 (plastin 1)
- HERC6 (HECT and RLD domain containing E3 ubiquitin protein ligase family member 6)
- PPARG (peroxisome proliferator activated receptor gamma)
- ADGRE5 (adhesion G protein-coupled receptor E5)
- DYNLT3 (dynein light chain Tctex-type 3)
- E2F2 (E2F transcription factor 2)
- KIF14 (kinesin family member 14)
- TIAM1 (TIAM Rac1 associated GEF 1)
- IKBKE (inhibitor of nuclear factor kappa B kinase subunit epsilon)
- TBXA2R (thromboxane A2 receptor)
- DKK1 (dickkopf Wnt signaling pathway inhibitor 1)
- WDTC1 (WD and tetratricopeptide repeats 1)
- DYRK3 (dual specificity tyrosine phosphorylation regulated kinase 3)
- UFM1 (ubiquitin fold modifier 1)
- RB1 (RB transcriptional corepressor 1)
- CDC25A (cell division cycle 25A)
- FBP1 (fructose-bisphosphatase 1)
- TIMM17B (translocase of inner mitochondrial membrane 17B)

Decreased expression (28):
IARS2, UGDH, ITFG1, ST6GALNAC2, ADI1, CCDC86, RFC2, VAT1, TLCD3A, MRPS2, ITGB1BP1, CCNB2, CDC20, PCNA, CDKN1B, PDLIM1, CASP7, GDPD5, LDHD, CXCL2, EIF5, HMOX1, NRIP1, LRRC41, MTX2,
MRPL15, RCOR3, IMP4
